Gene list: Epalrestat-2500 mg/kg in CMC-Rat-Liver-0.25d
Species: Rattus norvegicus
Database: Enrichr library DrugMatrix
Set type: genes differentially expressed in rat or human cells and tissues after a compound
Resource: https://ntp.niehs.nih.gov/drugmatrix/

Up-regulated or higher (312):
Abcb11, Abcb6, Abcc4, Acaa1b, Acaa2, Acadl, Acads, Acadvl, Acp2, Acsl4, Adora3, Adsl, Ahcy, Akr1a1, Akr7a3, Alad, Amfr, Ap2m1, Apoa2, Apoc1, Apoe, ARD1, As3mt, Asgr2, Aspg,
Atg101, Atp13a1, Atp1b1, Atp5mc1, Atp6v0b, Azgp1, Babam2, Bola1, Bsg, C1qa, C1qb, C1qc, C2, C5h1orf50, Cad, Cavin3, Ccdc86, Ccl6, Cd74, Chkb, Churc1, Cisd3, Clk4, Clns1a, Clpp,
Cmbl, Cnppd1, Cog2, Comtd1, Cope, Cops4, Cops6, Cops9, Cox14, Cox19, Crat, Creg1, Ctsf, Ctsl, Cyp2c6, Cyp4f6, Dcxr, Ddit4l, Decr1, Dhrs1, Diaph1, Dnajc15, Dnlz, Dnpep, Dpm2,
Dus1l, Dync1li2, Dyrk2, Echdc2, Eef2, Eif2s1, Eif3g, Eif4a1, Eif4ebp1, Eif5, Emc10, Ephx2, Etfb, Exosc4, Exosc5, F10, Fahd2a, Fam162a, Fam98a, Fbxo9, Fbxw5, Fcgrt, Fcna, Fdx2, Fkbp11,
Flna, Ftcd, Gadd45gip1, Gars1, Gchfr, Gclm, Gda, Glod5, Glrx3, Glyatl2, Gnmt, Gpat4, Grhpr, Grpel1, Gsta2, Gstp1, Haao, Hexa, Hmga2, Hp, Hspa8, Hspe1, Ibsp, Immt, Ip6k1,
Irak1, Itga7, Itih4, Itpa, Jagn1, Khk, Klf9, L3mbtl2, Lamp1, LOC100125365, Lypla2, Macrod1, Manbal, Mbd3, Mcrip2, Mecr, Med25, Mgmt, Mif, Mogs, Mpnd, Mpp1, Mpst, Mrpl15, Mrpl16,
Mrpl28, Mrpl43, Mrpl9, Mrps12, Mrps33, Mrps35, Msrb1, Mta2, Mtarc2, Mterf4, Nap1l4, Naxd, Ncln, Ncoa1, Ndufa3, Ndufa5, Ndufb10, Ndufb8, Ndufs7, Nedd8, Nfib, Nlgn2, Nme2, Nob1, Nomo1,
Npc2, Nqo1, Nr1h4, Nsun2, Ntmt1, Nufip1, Nupr1, Oas1k, Osgin1, Otud4, Park7, Paxx, Pbld1, Pemt, Pet100, Pfdn1, Pgam1, Pgcka1, Pitpnb, Plbd2, Plcg1, Pmpca, Polr1b, Polr2i, Pop5,
Ppa1, Ppcs, Ppie, Ppp1r3c, Proc, Prodh2, Prph, Psma4, Psmb10, Psmb3, Psmb7, Psmc2, Psmc4, Psmd2, Psmd3, Psmd4, Psme1, Pts, Pxmp4, Rab17, Ran, Rarres2, Rbbp6, Rbis, Rbp1,
RGD1561181, RGD1563521, RGD1564906, Rpl10a, Rpl12, Rpl23, Rpl29, Rpl32, Rpl39, Rpl6, Rps10, Rps11, Rps15, Rps17, Rps19, Rps3a, Rps6, Rps8, Rpsa, Rtcb, S100a16, Sar1b, Sars1, Sdhb, Selenow,
Serpina10, Serpina3c, Slc22a1, Slc22a18, Slc22a7, Slc48a1, Smad5, Sod1, Son, Sparc, Spp2, St3gal6, Stard10, Stbd1, Sts, Tacr1, Tbca, Tcp1, Tent4b, Tgoln2, Thap3, Timm10, Timm10b, Timm13, Timm8a1,
Tmed9, Tmem147, Tmem14c, Tmem150a, Tmem205, Tmem223, Tmem256, Tnfsf12, Tob2, Tpd52l2, Trappc5, Trappc6a, Trim27, Tsku, Tst, Ttc1, Ttc13, Ttc19, Ttn, Tubb4b, Txn1, Txndc15, Tyrobp, Ubald1, Ubl3,
Ugdh, Uqcc2, Uqcrh, Urod, Use1, Usp3, Wdr12, Wfdc2, Xylb, Yars1, Yipf1, Zdhhc16

Down-regulated or lower (288):
Aadat, Abcc2, Abhd14b, Acadm, Acly, Acox1, Acox2, Acsl1, Adh1c, Adhfe1, Adi1, Adtrp, Agxt2, Akap4, Akr1c14, Akr1d1, Alb, Aldh3a2, Aldh6a1, Amacr, Ammecr1l, Ang, Apcs, Apoa1, Apoa5,
Arf4, Armcx2, Tat, Atp5f1a, Atp5f1c, Atp5mc2, Atp5mc3, Atp5pb, Avpr1a, Baat, Bcap31, Bet1, Bkgd, C1s, C3, C4bpa, C4bpb, C9, Ca3, Calm2, Canx, Ccdc47, Cd1d1, Cd302, Cdc42,
Cdc50a, Cdh1, Cdo1, Cept1, Ces1c, Cfi, Chpt1, Cltc, Cmpk1, Coa5, Comt, Copa, Copb2, Cox5a, Cp, Cpb2, Cpeb4, Cpq, Crot, Cth, Ctsc, Cxcl12, Cyb5a, Cycs, Cyp1a2,
Cyp2a2, Cyp2c11, Cyp2c22, Cyp2e1, Cyp3a18, Cyp3a23-3a1, Cyp51, Ddc, Dgat2, Dhtkd1, Dio1, Dmgdh, Dpyd, Dpys, Dstn, Ebp, Ece1, Echs1, Eci3, Ehhadh, Ei24, Enpp2, Enpp3, Ephx1, Esd,
Ethe1, Fabp1, Fabp7, Fads1, Fasn, Fbp1, Fetub, Fgb, Fh, Fmo1, Fmo3, Fmo5, Fndc3a, Fth1, G0s2, G6pc1, Gamt, Gc, Gckr, Gdi2, Gjb1, Gk, Glul, Gne, Gnpnat1,
Gstm1, Gsta3, Gucy1b2, Hadh, Hadhb, Hao2, Havcr1, Helz2, Herpud1, Hibadh, Hmgb1, Hmgcs1, Hmgn1, Hnrnpk, Hprt1, Hrg, Hsbp1, Hsd17b12, Hsd17b2, Hsd17b6, Hspa5, Icam1, Idi1, Insig2, Itih3, Kat2b,
Kdelr2, Pnp, Klkb1, Kmo, Kynu, Lamp2, Lcat, Ldhal1, Lipc, LOC120101643, LOC120102456, LOC685548, Lypla1, Mal2, Manf, Maob, Marchf6, Mcee, Mgst1, Mpc1, Mrfap1, Mrpl53, Msmo1, Mst1, Mtarc1,
Mtch2, Myh9, Ndfip1, Nedd4, Nfe2l2, Nipsnap3a, Nit2, Nnt, Npm1, Nrep, Nsdhl, Nudt4, Orm1, Otc, P4hb, Pah, Pcbp1, Pck1, Pdia3, Pdia4, Perp, Pgrmc1, Phb2, Pigr, Plg,
Pon1, Pon2, Popdc2, Ppif, Ppp2r1b, Prdx1, Prdx4, Prkd3, Psma1, Pttg1ip, Pxmp2, Rbm39, Retsat, RGD1309362, RGD1565157, RGD1565889, Rheb, Rida, Rmnd5a, Rnase4, Rnf130, Rnls, Rraga, RT1-Da, Sc5d,
Sccpdh, Scp2, Sdcbp, Sdhd, Sec11a, Sec22b, Sec23b, Selenof, Selenop, Serp1, Serpina3m, Serpina3n, Serpind1, Sigmar1, Slc10a1, Slc19a2, Slc25a3, Slc27a2, Slc2a2, Slc37a4, Slc38a3, Slco1a1, Smim14, Snw1, Snx3,
Spcs3, Srd5a1, Srsf11, Srsf5, Ssr3, Stac3, Stradb, Sub1, Suclg1, Sult1a1, SULT1C1, Sult1e1, Sypl1, Timm23, Tm4sf4, Tm9sf2, Tmbim6, Tmed2, Tpt1, Tram1, Tsc22d1, Tspan12, Txndc12, Txnip, Ubqln1,
Ugp2, UGT1A6, Ugt2b15, Upb1, Uqcrc2, Uso1, Vkorc1, Vmp1, Vps29, Vtn, Wbp2, Zfp36l1
